# LJP006 MCF7 3H-torin-1-10

Organism: Homo sapiens
Source: Enrichr library LINCS L1000 Chem Pert
Set type: genes differentially expressed after treatment with a drug or compound
Resource: https://clue.io/

Up-regulated or higher (45):
PMAIP1, NPTX2, S100P, CD8A, ASPM, TPBG, TEX10, ZNF292, DAPK1, KDM3A, HBP1, TSC22D3, KIF14, NEAT1, OGA, GADD45B, NAMPT, CDKN1B, PRTN3, RND3, KIF20A, CEP57, DHRS3, SLC12A2, ANXA3,
IFRD1, DEPP1, TIPARP, TARP, DDIT4, XCL1, WNT5A, RGS1, UBAP2, MYC, SLIT2, TAF1D, SCYL3, DDIT3, TXNIP, STX1A, LOC100499177, TRA2A, H1-0, H2AC6

Down-regulated or lower (57):
- MUC4 (mucin 4, cell surface associated)
- ATF5 (activating transcription factor 5)
- FASTKD5 (FASTK mitochondrial RNA regulator 5)
- PMP22 (peripheral myelin protein 22)
- LMO2 (LIM domain only 2)
- JAG1 (jagged canonical Notch ligand 1)
- REG1A (regenerating family member 1 alpha)
- SFN (stratifin)
- MAP1B (microtubule associated protein 1B)
- AGT (angiotensinogen)
- AMD1 (adenosylmethionine decarboxylase 1)
- COL15A1 (collagen type XV alpha 1 chain)
- DYRK2 (dual specificity tyrosine phosphorylation regulated kinase 2)
- ZEB2 (zinc finger E-box binding homeobox 2)
- RPS11 (ribosomal protein S11)
- CEACAM5 (CEA cell adhesion molecule 5)
- CPE (carboxypeptidase E)
- PEBP1 (phosphatidylethanolamine binding protein 1)
- CLU (clusterin)
- TLCD3A (TLC domain containing 3A)
- CLCA4 (chloride channel accessory 4)
- HHEX (hematopoietically expressed homeobox)
- BST2 (bone marrow stromal cell antigen 2)
- DEFB1 (defensin beta 1)
- ADIRF (adipogenesis regulatory factor)
- TUBB2A (tubulin beta 2A class IIa)
- CALM1 (calmodulin 1)
- ADO (2-aminoethanethiol dioxygenase)
- TUBB6 (tubulin beta 6 class V)
- EGR1 (early growth response 1)
- WSB2 (WD repeat and SOCS box containing 2)
- PHLDA2 (pleckstrin homology like domain family A member 2)
- CEBPA (CCAAT enhancer binding protein alpha)
- SPINK1 (serine peptidase inhibitor Kazal type 1)
- CKB (creatine kinase B)
- MID1 (midline 1)
- PNMA1 (PNMA family member 1)
- KCTD12 (potassium channel tetramerization domain containing 12)
- MMP12 (matrix metallopeptidase 12)
- REG3A (regenerating family member 3 alpha)
- FABP5 (fatty acid binding protein 5)
- MICAL2 (microtubule associated monooxygenase, calponin and LIM domain containing 2)
- CFB (complement factor B)
- SLC30A1 (solute carrier family 30 member 1)
- CCND1 (cyclin D1)
- COX11 (cytochrome c oxidase copper chaperone COX11)
- CXCL13 (C-X-C motif chemokine ligand 13)
- DYNLT3 (dynein light chain Tctex-type 3)
- CDC25A (cell division cycle 25A)
- CST3 (cystatin C)
- NTRK2 (neurotrophic receptor tyrosine kinase 2)
- ITM2A (integral membrane protein 2A)
- RRS1 (regulator of ribosome synthesis 1)
- COCH (cochlin)
- NKX3-1 (NK3 homeobox 1)
- LYN (LYN proto-oncogene, Src family tyrosine kinase)
- BEX4 (brain expressed X-linked 4)
